CRCGN014_HEPG2_3H:E21
Homo sapiens, Harmonizome dataset Carcinogenome Chemical Perturbation Carcinogenicity Signatures

1-phenyl-2-thiourea 40.6 um perturbation at 3 h in HEPG2 (Carcinogenome)

Set type: small molecule perturbation
Association: gene-small molecule perturbation associations by differential expression of gene following small molecule perturbation
Measurement: gene expression by L1000 assay

Increased expression (19):
NOTCH1 ABCC5 TIMM22 ADRB2 CIAO3 MAP7 MLLT11 GSTZ1 BAX SNAP25 NUDT9 GNAI1 DHDDS ATP11B JADE2 BMP4 SFTPB NR1H2 ZBTB18

Decreased expression (11):
IARS2 ST6GALNAC2 LDHD VAT1 CNDP2 HMG20B TLR4 PGM1 EGF EIF5 TRIB3
